Organism: Homo sapiens
Source: Harmonizome dataset NIBR DRUG-seq U2OS MoA Box Gene Expression Profiles
Set type: drug perturbation
Association: gene-drug perturbation associations by differential expression of gene following drug perturbation
Measurement: gene expression by RNA-seq

Increased expression (50):
- VIM (vimentin)
- LSM7 (LSM7 homolog, U6 small nuclear RNA and mRNA degradation associated)
- PGP (phosphoglycolate phosphatase)
- COX7C (cytochrome c oxidase subunit 7C)
- RPL18 (ribosomal protein L18)
- CDC20 (cell division cycle 20)
- PSMB5 (proteasome 20S subunit beta 5)
- UQCRQ (ubiquinol-cytochrome c reductase complex III subunit VII)
- MYL6 (myosin light chain 6)
- RPS28 (ribosomal protein S28)
- RPL18A (ribosomal protein L18a)
- VAPA (VAMP associated protein A)
- MYL12B (myosin light chain 12B)
- RPL28 (ribosomal protein L28)
- URGCP-MRPS24 (URGCP-MRPS24 readthrough)
- LGALS1 (galectin 1)
- SF3B6 (splicing factor 3b subunit 6)
- COX5B (cytochrome c oxidase subunit 5B)
- RYR2 (ryanodine receptor 2)
- SELENOW (selenoprotein W)
- EIF3K (eukaryotic translation initiation factor 3 subunit K)
- LGALS3BP (galectin 3 binding protein)
- PSME1 (proteasome activator subunit 1)
- RANBP1 (RAN binding protein 1)
- FKBP1A (FKBP prolyl isomerase 1A)
- ELOB (elongin B)
- RPS9 (ribosomal protein S9)
- MAGED1 (MAGE family member D1)
- NBEAL1 (neurobeachin like 1)
- TUBB (tubulin beta class I)
- C19orf33 (chromosome 19 open reading frame 33)
- THOC6 (THO complex subunit 6)
- NDUFA11 (NADH:ubiquinone oxidoreductase subunit A11)
- DESI2 (desumoylating isopeptidase 2)
- IMPDH2 (inosine monophosphate dehydrogenase 2)
- PHPT1 (phosphohistidine phosphatase 1)
- ROMO1 (reactive oxygen species modulator 1)
- SCARA3 (scavenger receptor class A member 3)
- ATP5F1E (ATP synthase F1 subunit epsilon)
- PSMB1 (proteasome 20S subunit beta 1)
- RPL35 (ribosomal protein L35)
- PDZD2 (PDZ domain containing 2)
- PPDPF (pancreatic progenitor cell differentiation and proliferation factor)
- OAZ1 (ornithine decarboxylase antizyme 1)
- NDUFA13 (NADH:ubiquinone oxidoreductase subunit A13)
- HSD17B10 (hydroxysteroid 17-beta dehydrogenase 10)
- RPL12 (ribosomal protein L12)
- COX8A (cytochrome c oxidase subunit 8A)
- RPS5 (ribosomal protein S5)
- RHOG (ras homolog family member G)

Decreased expression (37):
- CHD1L (chromodomain helicase DNA binding protein 1 like)
- IL10RB (interleukin 10 receptor subunit beta)
- SDHAF3 (succinate dehydrogenase complex assembly factor 3)
- EGFL7 (EGF like domain multiple 7)
- ZDHHC2 (zDHHC palmitoyltransferase 2)
- FUT8 (fucosyltransferase 8)
- YTHDF2 (YTH N6-methyladenosine RNA binding protein F2)
- EEF1A1 (eukaryotic translation elongation factor 1 alpha 1)
- GTF3C6 (general transcription factor IIIC subunit 6)
- TUBD1 (tubulin delta 1)
- FOSL1 (FOS like 1, AP-1 transcription factor subunit)
- DCBLD1 (discoidin, CUB and LCCL domain containing 1)
- UBAP2 (ubiquitin associated protein 2)
- CNOT10 (CCR4-NOT transcription complex subunit 10)
- NVL (nuclear VCP like)
- MGME1 (mitochondrial genome maintenance exonuclease 1)
- PRAME (PRAME nuclear receptor transcriptional regulator)
- LRRC41 (leucine rich repeat containing 41)
- SEC11C (SEC11 homolog C, signal peptidase complex subunit)
- EIF4EBP2 (eukaryotic translation initiation factor 4E binding protein 2)
- PDSS1 (decaprenyl diphosphate synthase subunit 1)
- TAF9 (TATA-box binding protein associated factor 9)
- EIF1AD (eukaryotic translation initiation factor 1A domain containing)
- RBM22 (RNA binding motif protein 22)
- GLRX5 (glutaredoxin 5)
- FYCO1 (FYVE and coiled-coil domain autophagy adaptor 1)
- TMEM184C (transmembrane protein 184C)
- INHBA (inhibin subunit beta A)
- ARHGAP21 (Rho GTPase activating protein 21)
- VMA22 (vacuolar ATPase assembly factor VMA22)
- RBBP5 (RB binding protein 5, histone lysine methyltransferase complex subunit)
- HSP90B1 (heat shock protein 90 beta family member 1)
- PCBP1 (poly(rC) binding protein 1)
- PAFAH1B2 (platelet activating factor acetylhydrolase 1b catalytic subunit 2)
- CREBBP (CREB binding lysine acetyltransferase)
- CREB5 (cAMP responsive element binding protein 5)
- GPX8 (glutathione peroxidase 8 (putative))

Set: AC-10-JK64_0.01uM
Dose=0.01uM (Novartis)
